BRD-K89224880_-666_MCF7_6.0_h_10.0_um
Homo sapiens, Harmonizome dataset LINCS L1000 CMAP Signatures of Differentially Expressed Genes for Small Molecules

Set type: small molecule perturbation
Association: gene-small molecule associations by differential expression of gene following small molecule perturbation
Measurement: gene expression by L1000 assay

Increased expression (101):
- 1060P11.3
- ABCB6 (ATP binding cassette subfamily B member 6 (LAN blood group))
- ABCC3 (ATP binding cassette subfamily C member 3)
- ABHD4 (abhydrolase domain containing 4, N-acyl phospholipase B)
- ACTN1 (actinin alpha 1)
- ADM (adrenomedullin)
- AKR1B10 (aldo-keto reductase family 1 member B10)
- AKR1C1 (aldo-keto reductase family 1 member C1)
- AKR1C2 (aldo-keto reductase family 1 member C2)
- AKR1C3 (aldo-keto reductase family 1 member C3)
- ALDH3A1 (aldehyde dehydrogenase 3 family member A1)
- ASNS (asparagine synthetase (glutamine-hydrolyzing))
- ATF4 (activating transcription factor 4)
- BIN1 (bridging integrator 1)
- C1GALT1 (core 1 synthase, glycoprotein-N-acetylgalactosamine 3-beta-galactosyltransferase 1)
- CBR3 (carbonyl reductase 3)
- CHAC1 (ChaC glutathione specific gamma-glutamylcyclotransferase 1)
- CRYAB (crystallin alpha B)
- CXCL1 (C-X-C motif chemokine ligand 1)
- CXCL8 (C-X-C motif chemokine ligand 8)
- CYP1B1 (cytochrome P450 family 1 subfamily B member 1)
- DDIT3 (DNA damage inducible transcript 3)
- DDIT4 (DNA damage inducible transcript 4)
- DDX3Y (DEAD-box helicase 3 Y-linked)
- DKK1 (dickkopf Wnt signaling pathway inhibitor 1)
- DNAJB1 (DnaJ heat shock protein family (Hsp40) member B1)
- DUSP2 (dual specificity phosphatase 2)
- DUSP5 (dual specificity phosphatase 5)
- EGFR (epidermal growth factor receptor)
- EGR1 (early growth response 1)
- EIF1AY (eukaryotic translation initiation factor 1A Y-linked)
- FCGR3B (Fc gamma receptor IIIb)
- FLNA (filamin A)
- FOSL1 (FOS like 1, AP-1 transcription factor subunit)
- FOSL2 (FOS like 2, AP-1 transcription factor subunit)
- FTH1 (ferritin heavy chain 1)
- G6PD (glucose-6-phosphate dehydrogenase)
- GABRP (gamma-aminobutyric acid type A receptor subunit pi)
- GARS1 (glycyl-tRNA synthetase 1)
- GATA6 (GATA binding protein 6)
- GCLC (glutamate-cysteine ligase catalytic subunit)
- GCLM (glutamate-cysteine ligase modifier subunit)
- GCNT1 (glucosaminyl (N-acetyl) transferase 1)
- GSTA4 (glutathione S-transferase alpha 4)
- HCAR3 (hydroxycarboxylic acid receptor 3)
- HK2 (hexokinase 2)
- HMOX1 (heme oxygenase 1)
- HSPA1A (heat shock protein family A (Hsp70) member 1A)
- HSPA6 (heat shock protein family A (Hsp70) member 6)
- HTATIP2 (HIV-1 Tat interactive protein 2)
- IER5 (immediate early response 5)
- IFRD1 (interferon related developmental regulator 1)
- IL1R2 (interleukin 1 receptor type 2)
- INPP4B (inositol polyphosphate-4-phosphatase type II B)
- JMJD6 (jumonji domain containing 6, arginine demethylase and lysine hydroxylase)
- JUN (Jun proto-oncogene, AP-1 transcription factor subunit)
- JUNB (JunB proto-oncogene, AP-1 transcription factor subunit)
- JUND (JunD proto-oncogene, AP-1 transcription factor subunit)
- KDM3A (lysine demethylase 3A)
- KDM5D (lysine demethylase 5D)
- KLF10 (KLF transcription factor 10)
- MAP1B (microtubule associated protein 1B)
- MAPKAPK5 (MAPK activated protein kinase 5)
- ME1 (malic enzyme 1)
- ME2 (malic enzyme 2)
- MMP7 (matrix metallopeptidase 7)
- MT1X (metallothionein 1X)
- MYC (MYC proto-oncogene, bHLH transcription factor)
- NAMPT (nicotinamide phosphoribosyltransferase)
- NFIL3 (nuclear factor, interleukin 3 regulated)
- NRCAM (neuronal cell adhesion molecule)
- P3H2 (prolyl 3-hydroxylase 2)
- PCK2 (phosphoenolpyruvate carboxykinase 2, mitochondrial)
- PCOLCE2 (procollagen C-endopeptidase enhancer 2)
- PLCB4 (phospholipase C beta 4)
- PLPP3 (phospholipid phosphatase 3)
- PPP1R15A (protein phosphatase 1 regulatory subunit 15A)
- RHOB (ras homolog family member B)
- RIOK3 (RIO kinase 3)
- S100A8 (S100 calcium binding protein A8)
- S100P (S100 calcium binding protein P)
- SEL1L3 (SEL1L family member 3)
- SFN (stratifin)
- SLC16A3 (solute carrier family 16 member 3)
- SLC2A1 (solute carrier family 2 member 1)
- SLC2A3 (solute carrier family 2 member 3)
- SLC3A2 (solute carrier family 3 member 2)
- SLC47A1 (solute carrier family 47 member 1)
- SLC7A11 (solute carrier family 7 member 11)
- SORBS2 (sorbin and SH3 domain containing 2)
- SPOCK1 (SPARC (osteonectin), cwcv and kazal like domains proteoglycan 1)
- STC2 (stanniocalcin 2)
- TGFBI (transforming growth factor beta induced)
- TRIB3 (tribbles pseudokinase 3)
- TRIM16 (tripartite motif containing 16)
- TSKU (tsukushi, small leucine rich proteoglycan)
- TUFT1 (tuftelin 1)
- TXNL4B (thioredoxin like 4B)
- TXNRD1 (thioredoxin reductase 1)
- UCHL1 (ubiquitin C-terminal hydrolase L1)
- VEGFA (vascular endothelial growth factor A)

Decreased expression (43):
ADAMDEC1, ADIRF, ARHGDIB, C7, CA2, CPE, CRYBG1, CXCL9, DCN, DDX17, DNAJA3, EPHA3, ESR1, FILIP1L, FUBP1, GBP1, GOLT1B, HOXA5, KHDC4, KRT7, LPAR6, LUM, MAFB, MAGEA3, MGP,
MMP9, MTUS1, MYH10, NFKBIA, OPHN1, RCN2, RGS1, RGS5, SCD5, SELENOP, SERPINB9, SKAP2, SOX4, STMN1, TFPI, TFRC, TGFB3, TRIM22
